# CPC005 A375 24H-bisindolylmaleimide iv-10.0

Organism: Homo sapiens
Source: Enrichr library LINCS L1000 Chem Pert
Set type: genes differentially expressed after treatment with a drug or compound
Resource: https://clue.io/

Up-regulated or higher (47):
AKT3, AMDHD2, AP1S1, BRD3OS, BTF3P11, C2CD5, CCHCR1, CD40, CDHR1, CDK16, CYP2J2, DHX9, DKFZP434A062, DOCK9, DPF2, DPT, DSP, EGLN1, EID1, ELK4, ERLIN1, FOXM1, GJD2, GPHN, IGHM,
INPP5B, IPO7, ITGA4, JPT2, KCND2, KIF22, LONP2, MARS1, MCTP1, MTMR1, MYCBP, NOTCH2, OGFOD2, PGGHG, PIK3R3, POU5F1P4, PRELP, PTMA, RFPL2, SEC63, TAF6, TBC1D1

Down-regulated or lower (35):
- CYP2A7 (cytochrome P450 family 2 subfamily A member 7)
- CYP2A6 (cytochrome P450 family 2 subfamily A member 6)
- EPHA3 (EPH receptor A3)
- CDK10 (cyclin dependent kinase 10)
- MELK (maternal embryonic leucine zipper kinase)
- BPESC1 (blepharophimosis, epicanthus inversus and ptosis candidate 1)
- EYA2 (EYA transcriptional coactivator and phosphatase 2)
- CCL5 (C-C motif chemokine ligand 5)
- CDKN2D (cyclin dependent kinase inhibitor 2D)
- EPS8L2 (EPS8 signaling adaptor L2)
- ADK (adenosine kinase)
- CALM1 (calmodulin 1)
- PGRMC1 (progesterone receptor membrane component 1)
- AKT1 (AKT serine/threonine kinase 1)
- NTRK2 (neurotrophic receptor tyrosine kinase 2)
- KAT8 (lysine acetyltransferase 8)
- EBF2 (EBF transcription factor 2)
- ECEL1 (endothelin converting enzyme like 1)
- HFE (homeostatic iron regulator)
- TOP2A (DNA topoisomerase II alpha)
- EIF5A (eukaryotic translation initiation factor 5A)
- AK2 (adenylate kinase 2)
- HBB (hemoglobin subunit beta)
- GTF2H3 (general transcription factor IIH subunit 3)
- ARHGAP33 (Rho GTPase activating protein 33)
- TLCD3A (TLC domain containing 3A)
- PGM1 (phosphoglucomutase 1)
- GCAT (glycine C-acetyltransferase)
- BIRC2 (baculoviral IAP repeat containing 2)
- GHR (growth hormone receptor)
- HSPH1 (heat shock protein family H (Hsp110) member 1)
- GRN (granulin precursor)
- UBE2J1 (ubiquitin conjugating enzyme E2 J1)
- CLEC7A (C-type lectin domain containing 7A)
- GUCY1B1 (guanylate cyclase 1 soluble subunit beta 1)
